# CRCGN015_MCF10A_48H:C14

Organism: Homo sapiens
Source: Harmonizome dataset Carcinogenome Chemical Perturbation Carcinogenicity Signatures
Set type: small molecule perturbation
Association: gene-small molecule perturbation associations by differential expression of gene following small molecule perturbation
Measurement: gene expression by L1000 assay

oxyquinoline 33.82 um perturbation at 48 h in MCF10A (Carcinogenome)

Increased expression (9):
STK25, LRPAP1, PRKCQ, BDH1, SCAND1, HERC6, PPP1CA, RRS1, NDUFB11

Decreased expression (5):
PCCB PPP2R5E KRT14 KAT6A TM9SF3
